Gene set: Ouabain (Octahydrate)_A-427
Species: Homo sapiens
Database: Harmonizome dataset Tahoe Therapeutics Tahoe 100M Perturbation Atlas
Description: Ouabain (Octahydrate) perturbation in A-427 cell line (Tahoe Therapeutics)
Set type: drug perturbation
Association: gene-drug perturbation associations by differential expression of gene following drug perturbation
Measurement: gene expression by RNA-seq

Increased expression (100):
HSP90AA1, RAB7A, SEMA3A, SEMA3C, EGR1, RASAL2, HMGA2, SERPINB2, SCD, SMURF2, ECT2, LOC102724023, SLC38A2, SRGAP1, HDAC9, HSP90AB1, TMSB10, H1-0, JMJD1C, FNIP1, PHLDA1, CALR, HSPB1, PMEPA1, CAMTA1,
NAV3, DDIT3, KLF6, HSPH1, UBE2E2, ADIPOR2, WAC, GCG, ROBO2, TUBA1B, HERC4, JUN, NFAT5, NHSL1, BCHE, KRR1, PPP6R3, ITGBL1, SETX, MSRB3, TSC22D2, EHBP1, HSPD1, CUX1, ZFAND3,
YAP1, DDX5, ENO1, PFN1, MKLN1, LRPPRC, SFPQ, ZNF207, SMC4, ASH1L, SLC7A11, INTS6, CNOT1, CCNL1, GULP1, GPHN, KIF18A, PA2G4, IGF2BP2, PCF11, TTC27, MAPRE1, PCDH7, ASXL2, EIF4G3,
SNCA, KIF18B, HSPA5, PITPNC1, NOLC1, MYPN, TM4SF1, DIP2B, PTMA, CRY1, PSMD14, MED13, PUM1, P4HB, CSMD3, PER1, ZNF804A, MEMO1, ATL2, MTHFD1L, ACTG1, KPNB1, POTEF, NLGN1, GATAD2B

Decreased expression (100):
- AREG (amphiregulin)
- PDE4D (phosphodiesterase 4D)
- RPS2 (ribosomal protein S2)
- ERRFI1 (ERBB receptor feedback inhibitor 1)
- ZBTB20 (zinc finger and BTB domain containing 20)
- NPM1 (nucleophosmin 1)
- DCBLD2 (discoidin, CUB and LCCL domain containing 2)
- IMMP2L (inner mitochondrial membrane peptidase subunit 2)
- ATP11A (ATPase phospholipid transporting 11A)
- TENM3 (teneurin transmembrane protein 3)
- EGLN1 (egl-9 family hypoxia inducible factor 1)
- ITGB1 (integrin subunit beta 1)
- CELF2 (CUGBP Elav-like family member 2)
- YEATS2 (YEATS domain containing 2)
- ZNF292 (zinc finger protein 292)
- EXOC6B (exocyst complex component 6B)
- KIF5B (kinesin family member 5B)
- RPS12 (ribosomal protein S12)
- CPOX (coproporphyrinogen oxidase)
- SPTBN1 (spectrin beta, non-erythrocytic 1)
- EDN1 (endothelin 1)
- EIF4A2 (eukaryotic translation initiation factor 4A2)
- RPS3 (ribosomal protein S3)
- BCAS3 (BCAS3 microtubule associated cell migration factor)
- RPL26 (ribosomal protein L26)
- STARD4 (StAR related lipid transfer domain containing 4)
- SLC2A3 (solute carrier family 2 member 3)
- HNRNPU (heterogeneous nuclear ribonucleoprotein U)
- OGA (O-GlcNAcase)
- KTN1 (kinectin 1)
- RPL11 (ribosomal protein L11)
- KDM3A (lysine demethylase 3A)
- GAPDH (glyceraldehyde-3-phosphate dehydrogenase)
- DST (dystonin)
- TXNRD1 (thioredoxin reductase 1)
- AKAP9 (A-kinase anchoring protein 9)
- TNPO1 (transportin 1)
- STAT1 (signal transducer and activator of transcription 1)
- ARL15 (ARF like GTPase 15)
- SET (SET nuclear proto-oncogene)
- XPO1 (exportin 1)
- TMEM41B (transmembrane protein 41B)
- PIK3CA (phosphatidylinositol-4,5-bisphosphate 3-kinase catalytic subunit alpha)
- PTPRZ1 (protein tyrosine phosphatase receptor type Z1)
- BRWD3 (bromodomain and WD repeat domain containing 3)
- GOLGA4 (golgin A4)
- NEK7 (NIMA related kinase 7)
- RPL19 (ribosomal protein L19)
- RAD51B (RAD51 paralog B)
- RPS27A (ribosomal protein S27a)
- MDM2 (MDM2 proto-oncogene)
- FTL (ferritin light chain)
- YBX3 (Y-box binding protein 3)
- NCOR1 (nuclear receptor corepressor 1)
- ERBB4 (erb-b2 receptor tyrosine kinase 4)
- SMYD3 (SET and MYND domain containing 3)
- TAF15 (TATA-box binding protein associated factor 15)
- CALM2 (calmodulin 2)
- ACTR2 (actin related protein 2)
- RPL38 (ribosomal protein L38)
- IL6ST (interleukin 6 cytokine family signal transducer)
- PJA2 (praja ring finger ubiquitin ligase 2)
- RABGAP1L (RAB GTPase activating protein 1 like)
- MYL12A (myosin light chain 12A)
- RPL7 (ribosomal protein L7)
- NEBL (nebulette)
- RPL23 (ribosomal protein L23)
- BBX (BBX high mobility group box domain containing)
- PRKCI (protein kinase C iota)
- CCSER1 (coiled-coil serine rich protein 1)
- BABAM2 (BRISC and BRCA1 A complex member 2)
- LMO7 (LIM domain 7)
- AHNAK (AHNAK nucleoprotein)
- MED13L (mediator complex subunit 13L)
- GARS1 (glycyl-tRNA synthetase 1)
- CSNK1A1 (casein kinase 1 alpha 1)
- FXR1 (FMR1 autosomal homolog 1)
- RPL12 (ribosomal protein L12)
- MPG (N-methylpurine DNA glycosylase)
- PHF3 (PHD finger protein 3)
- APBB2 (amyloid beta precursor protein binding family B member 2)
- P4HA1 (prolyl 4-hydroxylase subunit alpha 1)
- WWOX (WW domain containing oxidoreductase)
- CLTC (clathrin heavy chain)
- DYNC1H1 (dynein cytoplasmic 1 heavy chain 1)
- HNRNPA2B1 (heterogeneous nuclear ribonucleoprotein A2/B1)
- ANKRD36 (ankyrin repeat domain 36)
- RB1CC1 (RB1 inducible coiled-coil 1)
- ADGRG6 (adhesion G protein-coupled receptor G6)
- RPL37 (ribosomal protein L37)
- NDUFV2 (NADH:ubiquinone oxidoreductase core subunit V2)
- SERINC1 (serine incorporator 1)
- EIF3A (eukaryotic translation initiation factor 3 subunit A)
- NFE2L2 (NFE2 like bZIP transcription factor 2)
- DSG2 (desmoglein 2)
- EPRS1 (glutamyl-prolyl-tRNA synthetase 1)
- CDK19 (cyclin dependent kinase 19)
- PCM1 (pericentriolar material 1)
- RALGAPA1 (Ral GTPase activating protein catalytic subunit alpha 1)
- GRB2 (growth factor receptor bound protein 2)
